genistein-1660
Homo sapiens, Harmonizome dataset CMAP Signatures of Differentially Expressed Genes for Small Molecules

Set type: small molecule perturbation
Association: gene-small molecule associations by differential expression of gene following small molecule perturbation
Measurement: gene expression by microarray

Increased expression (98):
- A1CF (APOBEC1 complementation factor)
- ABHD2 (abhydrolase domain containing 2, acylglycerol lipase)
- ACTN4 (actinin alpha 4)
- ADGRG2 (adhesion G protein-coupled receptor G2)
- ADPRM (ADP-ribose/CDP-alcohol diphosphatase, manganese dependent)
- AKAP6 (A-kinase anchoring protein 6)
- ANKRD26 (ankyrin repeat domain 26)
- AP1S1 (adaptor related protein complex 1 subunit sigma 1)
- AREG (amphiregulin)
- ARTN (artemin)
- ASPHD1 (aspartate beta-hydroxylase domain containing 1)
- ASPSCR1 (ASPSCR1 tether for SLC2A4, UBX domain containing)
- ATF6 (activating transcription factor 6)
- CASP2 (caspase 2)
- CATSPERZ (catsper channel auxiliary subunit zeta)
- CELSR2 (cadherin EGF LAG seven-pass G-type receptor 2)
- CEMIP (cell migration inducing hyaluronidase 1)
- CEP104 (centrosomal protein 104)
- CLN8 (CLN8 transmembrane ER and ERGIC protein)
- CNOT4 (CCR4-NOT transcription complex subunit 4)
- CORT (cortistatin)
- CTNS (cystinosin, lysosomal cystine transporter)
- CTSD (cathepsin D)
- CUL2 (cullin 2)
- DEGS1 (delta 4-desaturase, sphingolipid 1)
- DNAJB9 (DnaJ heat shock protein family (Hsp40) member B9)
- EGR3 (early growth response 3)
- EMID1 (EMI domain containing 1)
- FH (fumarate hydratase)
- GLS (glutaminase)
- GOSR2 (golgi SNAP receptor complex member 2)
- GPRC5B (G protein-coupled receptor class C group 5 member B)
- GRB10 (growth factor receptor bound protein 10)
- GRSF1 (G-rich RNA sequence binding factor 1)
- HOXA1 (homeobox A1)
- IFT38 (intraflagellar transport 38)
- IGF1R (insulin like growth factor 1 receptor)
- IL4R (interleukin 4 receptor)
- KCNMA1 (potassium calcium-activated channel subfamily M alpha 1)
- KDM7A (lysine demethylase 7A)
- KLF9 (KLF transcription factor 9)
- LPIN2 (lipin 2)
- LZTS3 (leucine zipper tumor suppressor family member 3)
- MAP4K5 (mitogen-activated protein kinase kinase kinase kinase 5)
- MTHFSD (methenyltetrahydrofolate synthetase domain containing)
- MYBL1 (MYB proto-oncogene like 1)
- MYCL (MYCL proto-oncogene, bHLH transcription factor)
- NALF2 (NALCN channel auxiliary factor 2)
- NAV2 (neuron navigator 2)
- NDE1 (nudE neurodevelopment protein 1)
- NFYA (nuclear transcription factor Y subunit alpha)
- NMRK1 (nicotinamide riboside kinase 1)
- PAPOLG (poly(A) polymerase gamma)
- PARD6B (par-6 family cell polarity regulator beta)
- PHLDA1 (pleckstrin homology like domain family A member 1)
- PLA2G12A (phospholipase A2 group XIIA)
- PLAGL1 (PLAG1 like zinc finger 1)
- POFUT1 (protein O-fucosyltransferase 1)
- PPP2R3A (protein phosphatase 2 regulatory subunit B''alpha)
- PSPH (phosphoserine phosphatase)
- PTPRA (protein tyrosine phosphatase receptor type A)
- RAB30 (RAB30, member RAS oncogene family)
- RAPGEFL1 (Rap guanine nucleotide exchange factor like 1)
- RDH11 (retinol dehydrogenase 11)
- REEP1 (receptor accessory protein 1)
- REL (REL proto-oncogene, NF-kB subunit)
- RET (ret proto-oncogene)
- RFK (riboflavin kinase)
- RHBDD3 (rhomboid domain containing 3)
- RPL10 (ribosomal protein L10)
- SAPCD1 (suppressor APC domain containing 1)
- SEMA3B (semaphorin 3B)
- SIX1 (SIX homeobox 1)
- SLC16A7 (solute carrier family 16 member 7)
- SLC8B1 (solute carrier family 8 member B1)
- SMG1 (SMG1 nonsense mediated mRNA decay associated PI3K related kinase)
- SMURF1 (SMAD specific E3 ubiquitin protein ligase 1)
- SORBS3 (sorbin and SH3 domain containing 3)
- SPHK2 (sphingosine kinase 2)
- SRSF7 (serine and arginine rich splicing factor 7)
- SRSF8 (serine and arginine rich splicing factor 8)
- SYBU (syntabulin)
- TAX1BP1 (Tax1 binding protein 1)
- TBL1X (transducin beta like 1 X-linked)
- TFPI2 (tissue factor pathway inhibitor 2)
- TIMELESS (timeless circadian regulator)
- TIPARP (TCDD inducible poly(ADP-ribose) polymerase)
- TK2 (thymidine kinase 2)
- TLE2 (TLE family member 2, transcriptional corepressor)
- TLN2 (talin 2)
- TNFAIP2 (TNF alpha induced protein 2)
- TRMT2A (tRNA methyltransferase 2A)
- TTC33 (tetratricopeptide repeat domain 33)
- WLS (Wnt ligand secretion mediator)
- ZBTB39 (zinc finger and BTB domain containing 39)
- ZCCHC24 (zinc finger CCHC-type containing 24)
- ZER1 (zyg-11 related cell cycle regulator)
- ZMYM2 (zinc finger MYM-type containing 2)

Decreased expression (98):
ACAD10, ADAM15, ALOX12P2, ANP32A-IT1, ARHGEF5, ARL15, AXIN1, BCL2L2, CASZ1, CBX4, CCDC186, CCDC9, CCT6B, CDKL3, CEP170B, CGA, CLDN4, CLDN9, CLSPN, CRY2, CTDP1, CYP20A1, DGAT1, DUSP13B, EFNA1,
EPHA4, ERN2, FAAP24, FAM111A, FKBP10, FLJ22184, FOXI1, FPGS, GLCE, GLI3, GPX2, GTF2I, HINFP, HMOX1, HSD17B1, IL17RA, INF2, ITPKB, KAT2A, KLC2, KLHL21, LHPP, LINS1, LRCH3, LRRC8E,
LY6D, LYPD3, MAP3K6, MAST3, MCRS1, MRM1, MUL1, MXD3, MYL5, MYO1E, NEK11, NPM3, NUDT13, PAQR4, PEX26, PLCB3, PLEKHM2, PLPPR2, PTPRU, R3HCC1L, RAB3IL1, RNF126P1, SNX15, STK25, SUN2,
TBX19, TESK2, TMEM121, TNS2, TOP6BL, TPRA1, TRPM4, TSPAN1, TUT1, TWSG1, UBQLN4, USB1, VASH1, WDCP, WDR76, WDR91, ZNF16, ZNF211, ZNF219, ZNF408, ZNF428, ZNF586, ZNF74
